Gene list: Xbp1 OE mouse GSE46178 sample 300
Species: Mus musculus
Database: Enrichr library Gene Perturbations from GEO
Study: GSE46178
Set type: genes differentially expressed after knockdown, knockout, mutation or overexpression of the named gene
Resource: http://www.ncbi.nlm.nih.gov/geo/

Up-regulated or higher (294):
2610524H06Rik, Aamp, Adam9, ADSS, Aldh9a1, Angptl4, Anxa8, Ap2m1, Arf4, Arfgap3, Arhgdib, Arl6ip5, Armcx3, Arpc1b, Arpc3, Atox1, BC094435, Bcat1, Bud31, C3, Calr, Calu, Ccdc127, Ccl2, Ccl9,
Ccn5, Cd14, Cd68, Cdipt, Cdk2ap2, Chmp5, Clint1, Clptm1l, Cmas, Col1a2, Copa, Copb1, Copb2, Cope, Creld2, Ctsl, Cxcl12, Dad1, Ddost, Derl1, Dmkn, Dnajb11, Dnajb9, Dnajc3, Dynll1,
E430024C06RIK, Ebp, Edem2, Edem3, Eef1a1, Eef1b2, Eef1g, Efemp2, Eif3b, Eif3g, Eif4a3, Eif5a, Eif6, Emb, Emc3, Emc7, Emilin1, Ereg, Erh, Ero1a, Erp29, Erp44, Esyt1, Fam162a, Fam98a,
Fau, Fkbp10, Fkbp2, Ftl1, Gabarap, Gabarapl2, Gapdh, Glrx, Gm5805, Gm6402, Gns, Golga7, Gorasp2, Gpr108, Gpr180, Gstm2, Gstp1, H2-M3, Hars1, Hax1, Hdlbp, Herpud1, Hmox1, Hoxa1, Hp,
Hsp90b1, Hspa5, Ier3, Ifrd1, Ik, Il6st, Isg20, Itm2c, Kars1, Kdelr3, Lcn2, Lgalsl, Lgmn, Lman1, Lman2, LOC100045848, LOC100505088, Lox, Lpin3, Lrg1, Lrrc59, Ly6a, Magoh, Magt1, Man2a1,
Manf, Mcfd2, Mia3, Mien1, Mmadhc, Mgat2, Mogs, Mrps12, Mrps18b, Mt1, Mt2, Nars1, Ndufa1, Nelfe, Nfxl1, Nme1, Nme2, Nop10, Nucb1, Nucb2, Nupr1, Oat, Odc1, Os9, Osbp,
Osmr, Ostc, P3h4, P4hb, Pdia3, Pdia4, Pdia5, Pdia6, Pdpn, Pebp1, Pgk1, Phf5a, Pnp, Pold4, Polr2g, Ppib, Praf2, Prdx5, Prdx6, Preb, Prg4, Prkcsh, Prl2c2, Procr, Prps1,
Prr13, Psenen, Psma5, Psmd14, Ptx3, Pvr, Rab5if, Rabac1, Rack1, Rarres2, Rars1, Rnf181, Rnf5, Rnh1, Rpl10, Rpl14-ps1, Rpl17-ps10, Rpl27a, Rpl31-ps17, Rpl36al, Rpl38, Rpl4, Rpl7a, Rplp0, Rplp2,
Rpn1, Rpn2, Rps21, Rps23, Rps25, Rps3, Rps3a1, Rps5, Rps6-ps4, Rrbp1, Rrm2, Rwdd4a, Sar1a, Saraf, Sdf2, Sdf2l1, Sec11a, Sec11c, Sec23b, Sec24d, Sec61a1, Sec61b, Sec61g, Selenof, Selenok,
Selenom, Selenos, Serp1, Serpine1, Serpinh1, Sgk1, Spp1, Slc16a1, Slc30a5, Slc35b1, Slc38a10, Slc39a7, Slc3a2, Slpi, Smim14, Snap47, Snu13, Snw1, Snx17, Snx3, Xdh, Spcs1, Spcs2, Spcs3, Sqstm1,
Srm, Srp14, Srp19, Srp54a, Srp68, Srp9, Srpra, Srprb, Srsf5, Ssr1, Ssr2, Ssr3, Ssr4, Stt3a, Suclg1, Surf1, Surf4, Syvn1, Tbrg1, Tceal8, Tceal9, Tfg, Timp1, Tm4sf1, Tm9sf3,
Tmbim4, Tmed2, Tmed3, Tmed9, Tmem176b, Tmem208, Tmem45a, Tsc22d1, Txndc17, Txndc5, Uba5, Uba52, Uso1, Vcp, Vkorc1, Wfs1, Yif1a, Yipf5, Zmpste24

Down-regulated or lower (306):
Abca1, Acadvl, Acat1, Aco1, Aco2, Acox1, Acsl1, Acss2, Adh5, Adipoq, Adipor2, Akr1b1, Aldh1a7, Aldoa, Anxa1, Aoc3, Ap3s1, Aplp2, Apmap, Arpc2, Arxes2, Aspn, Atp5f1a, Atp5f1b, Atp5f1c,
Atp5f1d, Atp5me, Atp5pb, Atp5pd, Atp5po, Atp6v1a, Basp1, Bckdhb, Bgn, Bnip3, Btg1, C1qbp, Cald1, Calm2, Capza2, Cat, Cav1, Cav2, Cavin2, Cbx4, Ccdc80, Ccni, Cct5, Cdh11, Cdkn2c,
Cdsn, Cebpa, Cep20, Cfd, Cidec, Cltc, Col15a1, Col4a1, Col4a2, Col4a5, Col5a2, Cox4i1, Cox5a, Cox6b1, Cox6c, Cox7a2, Cpe, Cst3, Scp2, Ctsa, Cyc1, Dag1, Dbi, Dcn, Decr1,
Dgat1, Dgat2, Dlk1, Dnajc15, Dpt, Dynlrb1, Dynlt3, Ech1, Echdc1, Echs1, Egln1, Egln3, Eid1, Eif3f, Eif4a2, Emc2, Enpp2, Esd, Etfa, Etfb, F2r, F3, Fabp5, Fads1, Fam117a,
Fasn, Fbn1, Fdx1, Fn1, Fnta, Fstl1, G0s2, Gars1, Gas1, Ghitm, Ghr, Gm10268, Gm13363, Gm13430, GM20253, GM3601, Gm4076, Gm9790, Gpc4, Gpcpd1, Gpd1, Gpi1, Gpr15lg, Grb14, Grina,
Gsto1, Gyg1, H2bc13, H2bc4, H3f5, Hadh, Hadha, Hadhb, Hcfc1r1, Hibadh, Higd1a, Hint1, Hmgcs1, Hmgn1, Hmgn2-ps1, Hmgn3, Hsd11b1, Hsp90aa1, Hsp90ab1, Hspd1, Hspe1, Idh1, Idh3a, Idh3b, Irs1,
Islr, Itga6, Itm2b, Itpk1, Jund, Lamtor1, Ldha, Ldhb, Lias, LOC100044627, Lonp1, Lpcat3, Lpl, Lrrc58, Lum, Malat1, Maoa, Map2k1, Marcks, Matr3, Mbnl1, Mdh2, Mgst1, Mknk2, Mlf2,
Mmd, Mmp14, Mmp2, Mpc2, Mrpl12, Mrpl45, Mrps6, Mtx2, Ndrg1, Ndufa10, Ndufa13, Ndufa3, Ndufa6, Ndufa9, Ndufab1, Ndufb10, Ndufb3, Ndufb4, Ndufb5, Ndufb6, Ndufb8, Ndufb9, Ndufc2, Ndufs1, Ndufs2,
Ndufs5, Ndufs7, Ndufs8, Ndufv1, Ndufv2, Nptn, Olfml2b, Oxct1, Paip2, Pank3, Park7, Pcolce, Pcx, Pdcd5, Pdhb, Pdk4, Pfkl, Pgrmc1, Phb2, Picalm, Pigp, Pisd, Plaat3, Plin2, Pnpla2,
Polr2m, Postn, Ppa1, Ppp1cc, Ppp1r3c, Ppp2r5a, Prkaca, Prxl2a, Psma1, Psma4, Psmb7, Ptma, Ptn, Rab1b, Rab9, Ran, Rap1b, Rbbp7, Reep6, Retn, Rgs2, Rheb, Rhob, Rnd2, Rps10,
Rps24, Rtn4, Cd36, Sdha, Sdhb, Selenbp1, Selenop, Serpine2, Serpinf1, Sh3bgrl, Slc25a3, Slc25a39, Slc25a4, Slc25a5, Slc2a4, Sncg, Snrpe, Acat2, Sparcl1, Sptbn1, Stard7, Sucla2, Sulf2, Sumo2, Sun2,
Syap1, Taldo1, Me1, Timp4, Tkt, Tmbim6, Tmsb4x, Tob1, Tomm20, Tpi1, Tpm4, Trp53inp2, Tuba1a, Ubc, Ucp2, Unc119, Uqcrb, Uqcrc1, Uqcrc2, Uqcrfs1, Vcan, Vcl, Vdac1, Vdac3, Vim,
Vldlr, Ybx3, Ywhab, Ywhae, Zfand5, Zfp36l1
